Organism: Homo sapiens
Source: Harmonizome dataset Tahoe Therapeutics Tahoe 100M Perturbation Atlas
Set type: drug perturbation
Association: gene-drug perturbation associations by differential expression of gene following drug perturbation
Measurement: gene expression by RNA-seq

Increased expression (100):
- AKAP12 (A-kinase anchoring protein 12)
- RAD51B (RAD51 paralog B)
- ITPR2 (inositol 1,4,5-trisphosphate receptor type 2)
- MCL1 (MCL1 apoptosis regulator, BCL2 family member)
- EEF2 (eukaryotic translation elongation factor 2)
- KRT18 (keratin 18)
- HNRNPA2B1 (heterogeneous nuclear ribonucleoprotein A2/B1)
- THSD4 (thrombospondin type 1 domain containing 4)
- ERO1A (endoplasmic reticulum oxidoreductase 1 alpha)
- PRELID2 (PRELI domain containing 2)
- KCNMA1 (potassium calcium-activated channel subfamily M alpha 1)
- HDGF (heparin binding growth factor)
- ATXN1 (ataxin 1)
- LDHA (lactate dehydrogenase A)
- IMMP2L (inner mitochondrial membrane peptidase subunit 2)
- PFKP (phosphofructokinase, platelet)
- NUP58 (nucleoporin 58)
- HSPD1 (heat shock protein family D (Hsp60) member 1)
- CCNL1 (cyclin L1)
- AFF3 (ALF transcription elongation factor 3)
- HSP90AA1 (heat shock protein 90 alpha family class A member 1)
- IGF2 (insulin like growth factor 2)
- FMNL2 (formin like 2)
- VIM (vimentin)
- KTN1 (kinectin 1)
- BNIP3L (BCL2 interacting protein 3 like)
- PTMA (prothymosin alpha)
- POTEF (POTE ankyrin domain family member F)
- MDGA2 (MAM domain containing glycosylphosphatidylinositol anchor 2)
- EGR1 (early growth response 1)
- PPM1L (protein phosphatase, Mg2+/Mn2+ dependent 1L)
- GBE1 (1,4-alpha-glucan branching enzyme 1)
- TANC2 (tetratricopeptide repeat, ankyrin repeat and coiled-coil containing 2)
- ERRFI1 (ERBB receptor feedback inhibitor 1)
- PCBP2 (poly(rC) binding protein 2)
- PNN (pinin, desmosome associated protein)
- CENPF (centromere protein F)
- HNRNPU (heterogeneous nuclear ribonucleoprotein U)
- SDK1 (sidekick cell adhesion molecule 1)
- SF3B1 (splicing factor 3b subunit 1)
- P4HA1 (prolyl 4-hydroxylase subunit alpha 1)
- SHANK2 (SH3 and multiple ankyrin repeat domains 2)
- TPM3 (tropomyosin 3)
- SYNCRIP (synaptotagmin binding cytoplasmic RNA interacting protein)
- HUWE1 (HECT, UBA and WWE domain containing E3 ubiquitin protein ligase 1)
- NDRG1 (N-myc downstream regulated 1)
- AGAP1 (ArfGAP with GTPase domain, ankyrin repeat and PH domain 1)
- ANP32E (acidic nuclear phosphoprotein 32 family member E)
- RYR3 (ryanodine receptor 3)
- RSRC2 (arginine and serine rich coiled-coil 2)
- DST (dystonin)
- RBPJ (recombination signal binding protein for immunoglobulin kappa J region)
- FAM120A (family with sequence similarity 120 member A)
- DENND1A (DENN domain containing 1A)
- UBA6 (ubiquitin like modifier activating enzyme 6)
- PFN1 (profilin 1)
- MSH2 (mutS homolog 2)
- SET (SET nuclear proto-oncogene)
- MYH9 (myosin heavy chain 9)
- TPM4 (tropomyosin 4)
- SHB (SH2 domain containing adaptor protein B)
- WWOX (WW domain containing oxidoreductase)
- TBC1D5 (TBC1 domain family member 5)
- CEP250 (centrosomal protein 250)
- BZW1 (basic leucine zipper and W2 domains 1)
- EEF1A1 (eukaryotic translation elongation factor 1 alpha 1)
- SMC4 (structural maintenance of chromosomes 4)
- EXOC4 (exocyst complex component 4)
- ABCF1 (ATP binding cassette subfamily F member 1)
- BPNT2 (3'(2'), 5'-bisphosphate nucleotidase 2)
- BAG6 (BAG cochaperone 6)
- HCFC1 (host cell factor C1)
- MACF1 (microtubule actin crosslinking factor 1)
- SBF2 (SET binding factor 2)
- CDCP1 (CUB domain containing protein 1)
- TUBA1B (tubulin alpha 1b)
- DSPP (dentin sialophosphoprotein)
- HMGB1 (high mobility group box 1)
- SRSF3 (serine and arginine rich splicing factor 3)
- ANO6 (anoctamin 6)
- HNRNPM (heterogeneous nuclear ribonucleoprotein M)
- YWHAE (tyrosine 3-monooxygenase/tryptophan 5-monooxygenase activation protein epsilon)
- LPP (LIM domain containing preferred translocation partner in lipoma)
- NCOR2 (nuclear receptor corepressor 2)
- NTSR1 (neurotensin receptor 1)
- BABAM2 (BRISC and BRCA1 A complex member 2)
- SMAP1 (small ArfGAP 1)
- BBX (BBX high mobility group box domain containing)
- HSPA8 (heat shock protein family A (Hsp70) member 8)
- RAB6A (RAB6A, member RAS oncogene family)
- MSN (moesin)
- TRIM9 (tripartite motif containing 9)
- FAM168A (family with sequence similarity 168 member A)
- PITPNC1 (phosphatidylinositol transfer protein cytoplasmic 1)
- KCNQ5 (potassium voltage-gated channel subfamily Q member 5)
- DDX1 (DEAD-box helicase 1)
- DIAPH1 (diaphanous related formin 1)
- PKN2 (protein kinase N2)
- DOCK5 (dedicator of cytokinesis 5)
- RPL3 (ribosomal protein L3)

Decreased expression (100):
- UBC (ubiquitin C)
- TXNRD1 (thioredoxin reductase 1)
- AHNAK (AHNAK nucleoprotein)
- HSPA5 (heat shock protein family A (Hsp70) member 5)
- RPS27A (ribosomal protein S27a)
- TPT1 (tumor protein, translationally-controlled 1)
- TFPI2 (tissue factor pathway inhibitor 2)
- ATP1B3 (ATPase Na+/K+ transporting subunit beta 3)
- RPS8 (ribosomal protein S8)
- NIPBL (NIPBL cohesin loading factor)
- NFE2L2 (NFE2 like bZIP transcription factor 2)
- ELL2 (elongation factor for RNA polymerase II 2)
- NAP1L1 (nucleosome assembly protein 1 like 1)
- GNB1 (G protein subunit beta 1)
- RPL23 (ribosomal protein L23)
- GAPDH (glyceraldehyde-3-phosphate dehydrogenase)
- TRIP12 (thyroid hormone receptor interactor 12)
- TM4SF1 (transmembrane 4 L six family member 1)
- TMSB10 (thymosin beta 10)
- RPL4 (ribosomal protein L4)
- ASH1L (ASH1 like histone lysine methyltransferase)
- ENO1 (enolase 1)
- RPS3 (ribosomal protein S3)
- CALM2 (calmodulin 2)
- LRPPRC (leucine rich pentatricopeptide repeat containing)
- H1-0 (H1.0 linker histone)
- OSMR (oncostatin M receptor)
- NPM1 (nucleophosmin 1)
- ATF6 (activating transcription factor 6)
- WSB1 (WD repeat and SOCS box containing 1)
- VCL (vinculin)
- ZFR (zinc finger RNA binding protein)
- CAVIN1 (caveolae associated protein 1)
- ARL6IP1 (ARL6 interacting reticulophagy regulator 1)
- RPL12 (ribosomal protein L12)
- PPP6R3 (protein phosphatase 6 regulatory subunit 3)
- PCLO (piccolo presynaptic cytomatrix protein)
- GPATCH8 (G-patch domain containing 8)
- PDE4D (phosphodiesterase 4D)
- KDM3A (lysine demethylase 3A)
- POLR2A (RNA polymerase II subunit A)
- BRAF (B-Raf proto-oncogene, serine/threonine kinase)
- JMJD1C (jumonji domain containing 1C)
- ARFGEF2 (ARF guanine nucleotide exchange factor 2)
- RAB7A (RAB7A, member RAS oncogene family)
- NF1 (neurofibromin 1)
- XPO1 (exportin 1)
- CSDE1 (cold shock domain containing E1)
- LOC112694756 (uncharaterized LOC112694756)
- IGF1R (insulin like growth factor 1 receptor)
- SMURF2 (SMAD specific E3 ubiquitin protein ligase 2)
- RPS24 (ribosomal protein S24)
- CRK (CRK proto-oncogene, adaptor protein)
- RIMS2 (regulating synaptic membrane exocytosis 2)
- SNAP25 (synaptosome associated protein 25)
- GOLT1B (golgi transport 1B)
- MARCHF6 (membrane associated ring-CH-type finger 6)
- LATS2 (large tumor suppressor kinase 2)
- CANX (calnexin)
- ADAR (adenosine deaminase RNA specific)
- GOLGB1 (golgin B1)
- RBM39 (RNA binding motif protein 39)
- RPL37 (ribosomal protein L37)
- RPL36A (ribosomal protein L36a)
- RAB1A (RAB1A, member RAS oncogene family)
- FAM199X (family with sequence similarity 199, X-linked)
- RPS29 (ribosomal protein S29)
- FBXO11 (F-box protein 11)
- KHDC4 (KH domain containing 4, pre-mRNA splicing factor)
- EML4 (EMAP like 4)
- KPNA4 (karyopherin subunit alpha 4)
- LARP4B (La ribonucleoprotein 4B)
- WDR70 (WD repeat domain 70)
- CALU (calumenin)
- RAB10 (RAB10, member RAS oncogene family)
- RHEB (Ras homolog, mTORC1 binding)
- GFPT1 (glutamine--fructose-6-phosphate transaminase 1)
- CCND2 (cyclin D2)
- GARS1 (glycyl-tRNA synthetase 1)
- STK4 (serine/threonine kinase 4)
- IPO7 (importin 7)
- GLG1 (golgi glycoprotein 1)
- DYNC1LI2 (dynein cytoplasmic 1 light intermediate chain 2)
- SFTPA2 (surfactant protein A2)
- CDK12 (cyclin dependent kinase 12)
- HSP90B1 (heat shock protein 90 beta family member 1)
- H3-3B (H3.3 histone B)
- EIF1 (eukaryotic translation initiation factor 1)
- SLC25A36 (solute carrier family 25 member 36)
- DSCAM (DS cell adhesion molecule)
- TRIM56 (tripartite motif containing 56)
- EIF2S1 (eukaryotic translation initiation factor 2 subunit alpha)
- PPFIA1 (PPFI scaffold protein A1)
- FTL (ferritin light chain)
- PARP14 (poly(ADP-ribose) polymerase family member 14)
- RPL31 (ribosomal protein L31)
- RAB22A (RAB22A, member RAS oncogene family)
- CDK17 (cyclin dependent kinase 17)
- PCNP (PEST proteolytic signal containing nuclear protein)
- TOP1 (DNA topoisomerase I)

Gene set: Regorafenib_NCI-H23
Regorafenib perturbation in NCI-H23 cell line (Tahoe Therapeutics)
